Organism: Mus musculus (genes given as human orthologs)
Source: ChEA3 benchmark signatures
Content: genes that go up after a single transcription factor is knocked out, knocked down or overexpressed (GEO study)

Genes (173):
ACSM5, ADM, AFF3, ALOX15, ANKRD34C, ANKRD37, APBA2, ARMCX6, ASTN1, BCL11A, BCL6B, BNC2, CACHD1, CASP8, CASQ1, CCDC125, CCDC87, CCL26, CD109, CD96, CDH9, CDKN1C, CHRNA6, CLCA1, CLCA3P,
CNN1, COCH, COL14A1, COL8A1, CRABP2, CRMP1, CRYGA, CSF2RB, DCX, DDIT4L, DLL3, DMRTB1, DNMT3A, DNMT3B, DNMT3L, EFNB2, EGR1, ENO3, FBXW4, FKBP10, FLNC, FLYWCH1, FNDC4, FOXH1, FSIP2,
FZD2, FZD7, GADD45G, GAL, GANC, GATM, GNAI2, GOT1L1, GPA33, GPX8, GTSF1, HAPLN4, HES3, HTR1B, ICOSLG, ID1, ID2, IFITM3, IFNL2, IL2RA, IL2RG, INA, INHA, INHBA, IRGM,
IRS4, JPH1, KCND1, KCNJ3, KRT33A, KRT6B, LDOC1, LEF1, LENG9, LRIT2, LRP2, LRRC8C, MACROH2A2, MAEL, MED14, MIP, MIR218-1, MIR302D, MTA1, MYH1, NAGS, NAPRT, NES, NEUROD1, NLRC4,
NLRP5, NPTX1, NR1I4, NR3C2, NR6A1, NSMAF, OAS2, PDPN, PDZK1, PIM2, PLA2G7, PLCG2, PLK2, PODXL, POU3F1, PRKCB, PRPS2, PRTG, PTK7, PXDN, RARA, RCBTB2, REPIN1, RIPPLY1, RPL10L,
RPL39L, RRAGD, RTN1, RTN2, RTN4RL1, SALL2, SEMA6A, SERPINE2, SFRP2, SHROOM4, SLC43A1, SMO, SOX11, SOX4, SP140, SPRR2B, SPRR2E, SPTA1, SPTB, SRD5A1, SRPX2, SULF1, SURF1, SURF2, SUV39H1,
SYNE2, TAF9B, TCFL5, TEK, TEX101, TMEM150A, TMEM98, TRIM36, TRIM52, TRPM2, TSPAN8, TTN, UBE2D1, UNC5B, UST, VRTN, WDR46, WT1, ZCCHC3, ZCWPW1, ZIC2, ZIC5, ZP3

Experiment: LIN28A KD MOUSE GSE37113 CREEDSID GENE 1751 UP
